Organism: Homo sapiens
Source: Enrichr library LINCS L1000 Chem Pert
Set type: genes differentially expressed after treatment with a drug or compound
Resource: https://clue.io/

Up-regulated or higher (83):
ACSF2, ADCK2, ARHGAP28, ARHGAP35, ARHGEF10, ARHGEF12, ASAP2, ATF1, CACNG4, CFLAR, CLCNKB, CLEC10A, COX7C, CPA1, CPA2, CPD, CSK, CUL9, CYP1A2, CYP2A7P1, DECR2, DR1, DYRK2, EIF4E, ENTPD4,
FASTKD5, FBLN2, GAPDH, GFPT2, GNL3L, HNRNPH3, HUNK, IDUA, IGFBP6, IGHM, IGHMBP2, INF2, ING1, INPP5B, IQCH, ITFG2, ITGA2B, ITGA4, ITGB1BP1, ITIH4, KCNF1, KDM4A, KIF15, KIF17, LOX,
LPAR2, MLNR, NOP14-AS1, NOS2, NPM1, NPM3, NR3C1, NRG1, NRXN2, OTOF, PATJ, PAX4, PIGF, PLCE1, PLPPR2, PNP, POU3F2, PPP6R1, PRPF4, RBMS1, RPAIN, SHTN1, TBC1D1, TCF20, TFCP2,
ULK2, VCL, WASHC3, ZCCHC24, ZFAND5, ZKSCAN5, ZNF780B, ZWINT

Down-regulated or lower (136):
NFE2L2, TXNL4B, EHMT1, SATB1, ABLIM1, CISD1, CPNE3, AAK1, CCNL1, RBM15B, FST, EIF1AX, BAHD1, PPP2R5D, ZPBP, ACAT2, CHD7, GFER, HAGH, CMPK1, RETREG2, UBE2J1, CASKIN2, EXTL1, DEPDC5,
ASIC2, ABCG1, ACTC1, BLCAP, GBP2, ZSCAN12, CCL5, KYAT3, C2, CCDC33, CCHCR1, ACYP2, ARMH3, ARID1A, ATPAF2, ASB1, ADGRB1, DENR, COASY, GYPA, STX1A, PYGL, CAPRIN2, CORO1A, ELAVL1,
DNAH17, CAPN10, AKAP13, CCND3, IKBKB, CACNB1, ACTB, FNDC3A, FZR1, KCND3, TFDP1, GFI1B, FGFR3, CDK13, DGKZ, KHDC4, CGREF1, ALOX15, MAPKAPK5, COQ8A, DDR2, ITCH, DHRS2, BACE2, EWSR1,
EIF5A2, DTX3, SMARCA4, PGRMC1, GATA4, DNAH3, BIN1, EBP, ADRB2, EIF4B, DUSP4, ALOXE3, GRN, ZNF586, CD6, ACRV1, TPD52L2, BSPRY, CHI3L1, DOCK6, BHLHE40, CGGBP1, E2F2, INPP1, DCPS,
ARHGAP25, HMGCS1, DMP1, ZNF783, PLXND1, BDH2, DYNLL1, CDK1, ZNF79, FMO2, NALF2, ZNHIT6, DNTTIP2, CASP3, DOCK2, ERAP1, SGCB, FUBP1, LSR, PSME2, MELK, AUP1, PHGDH, LINC01558, DCP1A,
ZNHIT2, SGF29, AGRN, HMGCR, PIN1, CCDC40, BRIX1, APOB, ADM, CNOT8, OXA1L

Gene list: CPC008 A375 24H-cvf-csc-7 brd-a32595718-10.0
